Set: AMPD2
Species: Homo sapiens
Database: Harmonizome dataset CM4AI KOLF21J CRISPRi Gene Perturbation Atlas
Description: adenosine monophosphate deaminase 2. The protein encoded by this gene is important in purine metabolism by converting AMP to IMP. The encoded protein, which acts as a homotetramer, is one of three AMP deaminases found in mammals. Several transcript variants encoding different isoforms have been found for this gene. [provided by RefSeq, Apr 2012] (NCBI Entrez Gene Database, 271)
Set type: gene perturbation
Association: gene-gene perturbation associations by differential expression of gene A following perturbation of gene B
Measurement: gene expression by RNA-seq

Increased expression (235):
C8orf48, CLRN1, SCN10A, ALDOB, RNASE6, LPO, LPA, SPATA25, RNF222, ITGB3, PROZ, MYOM3, RASL10A, SHE, TCP11, SHC4, CCR9, NYAP2, CRYBB2, DSG1, CHRNB2, AKR1D1, CEMP1, HLX, KLHL33,
CCDC116, CAPN14, PTTG2, RAET1E, SYCP1, SBK3, MS4A15, FOXL1, TPBGL, SIX6, CCDC110, SLC5A1, ENTHD1, SCNN1G, ADH1A, CA6, BSX, PTGER1, OR2AJ1, MOGAT3, KCNE4, ENSA, ZNF713, XCL1, SIGLEC9,
FABP1, CELA3B, SLU7, SOX14, SOX18, OR10A3, ELSPBP1, KCNJ9, SLC16A6, ADAT3, FAM90A24, EIF2S3B, HBG1, OTOS, C3AR1, GPX6, LTB4R2, GPR35, VN1R2, DNAAF1, GC, CPHXL2, CCDC198, FAM90A11, EPCIP,
SMIM35, MYMK, CIBAR2, CFAP107, PPP1R2C, SPATA46, RTL5, DNAAF8, L3MBTL4, GCSAM, ZNF705G, BHLHA9, NHLRC1, SCYL1, NR1I3, SLPI, PRR18, FNTA, CHRD, NXPE2, MAGEB1, RNF113B, APOBEC1, MLANA, CNTN6,
LRRN4CL, ROPN1, PNPLA8, TAS1R2, LRRC3C, CDKN2A, RASAL3, APOBEC4, SLC25A11, SPINK13, BPIFB3, PAGE4, CLRN2, GBX1, ECM1, SUN3, CARNS1, HHIPL2, PPP1R27, CBX1, HUS1B, SLC17A3, TMPRSS15, IFNK, ASTL,
KRT15, TAF7L, GAL3ST2, UGT2B17, KLF1, HSPA1L, WFDC9, C11orf91, GLT1D1, CEBPE, ERICH3, NIM1K, SPATA4, LAMB4, MEPE, GNA15, CPA4, COX6A2, VWA3B, IL1A, ITIH3, DAW1, MCIDAS, KLLN, CRHBP,
ASGR2, NT5C1B, MZB1, AVP, PENK, ACOT12, ATOH1, MUC20, MISP, AKR1B10, DHX34, CTSS, HMCES, TMEM160, MYOZ2, AOC1, GJC2, P2RX1, MROH2A, SH2D1B, SOST, PODN, LYPD5, HTR1B, BTBD19,
IL23R, RHCE, C2orf80, RALGAPB, DLX4, HES1, WDR26, SLX1A, CDH3, SETD5, GIT1, BEST4, FRMPD4, NUS1, ANXA5, CCDC138, FHIP1A, CEP152, CFAP69, ZNF738, RETREG3, DENND6B, CCDC163, SQOR, PCDHAC1,
SLC19A2, RPRD1A, DUXB, ULK4, SRD5A1, EIF2AK1, SUMF1, ZNF841, DAZL, SLC4A3, PGRMC2, KPNA1, LRRC37A, PTCH1, SPESP1, TCFL5, MSH4, PLA2G12A, FADD, ABITRAM, VEGFA, SMARCC2, IRF1, ENTREP2, RASSF2,
ZNF736, SORT1, ARL6, RMP24, RPS24, CNOT11, ENOX1, UNC5CL, MCCC1, PRKACB

Decreased expression (100):
CCDC159, ALX1, CD79B, GNGT2, LONRF2, GNG3, FTL, ARPC1A, RPL3, TMPRSS11E, VIPAS39, BTNL2, RSPH9, GTPBP2, ZMYND12, CAPN11, KCNT2, CATSPERQ, RAB32, PWWP3A, ING2, ITLN2, MSANTD1, CYP26A1, NAA11,
ZNF83, CYP3A43, AJM1, C1orf87, TNFRSF11B, CALCA, MAP3K7CL, MROH5, GATA4, TRIM15, RRAD, PDF, USP50, TRPM2, COL15A1, SLA2, TSPAN32, RUFY4, TBXA2R, BCO1, TRMT2B, VAV1, CCNH, NALCN, MEA1,
MSL1, ELP1, ZNF723, TADA2A, RPGR, ASIP, HSD17B11, GFRA1, MRPS2, NCOA7, HDAC5, PITPNB, RPS27A, CPSF7, MESP2, NDUFS2, GLIS1, DBNDD2, RNASEK, TPI1, NFKB1, HTR1D, ATP2A2, PP2D1, INSYN2B,
PLD5, CD151, IGLON5, RPL8, RNF19B, TBCD, WDR46, SRRT, TACO1, PRPF39, LINC02762, F13A1, RPSA, TP53INP1, IRF3, ARHGEF37, LAPTM4A, DPYS, MCM9, UFM1, PRODH, IGSF6, KCNJ2, SLC25A46, PRX
